GSE217552 3 V 4 FISETIN HUMAN
Homo sapiens, Enrichr library RummaGEO DrugPerturbations 2025

Study: GSE217552
Set type: genes differentially expressed after treatment with a drug or compound
Resource: https://rummageo.com/

Up-regulated or higher (735):
ABHD4, ABL2, ACBD3, ACD, ACER2, ACTA2, ADHFE1, ADNP2, AEN, AFF4, AGPAT5, AGRN, AIMP1, AKAP17A, AKAP8, AKAP8L, AKIRIN2, ALCAM, ALDH2, ALG2, ALKAL2, ALKBH5, ALOX12, AMBRA1, AMH,
AMMECR1L, AMOTL2, AMPD1, AMY2B, ANKRD13C, ANKRD49, AOC2, AOC3, AP1AR, AP3S2, API5, APPBP2, ARCN1, AREG, ARFIP2, ARHGAP35, ARIH2, ARL5B, ASB7, ASH1L, ASPH, ATF3, ATF4, ATF7IP, ATG12,
ATG13, ATG16L1, ATP6AP1, ATP6V0C, ATXN1L, ATXN2L, AVL9, AZIN2, BAG1, BAG5, BAIAP2, BCAM, BCL11B, BCLAF1, BHLHE40, BIN2, BMAL1, BNIP2, BRD2, BRD4, BRIP1, C1R, C1S, C22orf39, C6orf120,
C9orf152, CALR, CANX, CBLL1, CBX4, CCDC177, CCDC47, CCDC59, CCDC93, CCNA1, CCNG1, CCNK, CCNL1, CCNT1, CCNT2, CD55, CD81, CDH13, CDIP1, CDKN1B, CDKN2D, CDPF1, CDR2, CEBPG, CEP85L,
CERS6, CGGBP1, CHAC1, CHERP, CHTOP, CHURC1-FNTB, CLDN15, CLPTM1, CLPTM1L, CNOT4, CNTF, COL18A1, COLEC12, COPB2, COQ10B, COX7A2L, CPEB4, CPLX4, CPSF7, CPT2, CREBBP, CREBRF, CRKL, CRY1, CRY2,
CSKMT, CSNK1G1, CSRNP1, CTSB, CWC22, CXCL8, CXXC1, CYB5R3, CYFIP2, CYP17A1, DAND5, DAZAP2, DCP1A, DCP2, DCTN5, DDIT3, DDIT4, DDN, DDR2, DEDD2, DERL1, DESI2, DHCR7, DHX30, DHX8,
DIDO1, DNAH10, DNAJB11, DNAJB9, DNAJC25, DNAJC3, DNHD1, DNTT, DNTTIP2, DOHH, DPH1, DPM1, DSCAM, DUSP10, DUSP12, DUSP5, DYRK1A, E2F7, EAF1, ECE1, EDA2R, EGFL7, EGR1, EHD1, EID2,
EIF1, EIF1B, EIF2AK3, EIF5, ELAVL1, ELAVL3, ELL, ELMOD3, EPHA2, ERCC6L2, ERP29, ERRFI1, ETFDH, ETV3, EXOC8, EYA3, FAF2, FAM133B, FAM168B, FBRS, FBXO10, FBXO22, FBXO30, FBXO42, FBXW5,
FBXW7, FDXR, FEM1C, FEN1, FGFR1OP2, FICD, FITM2, FLCN, FNDC7, FNIP1, FOSL1, FOXJ3, FRS2, FTL, FUNDC2, GAA, GABPA, GABRR2, GAL3ST1, GANAB, GASK1B, GCC1, GCLM, GCNA, GDF15,
GFPT1, GHITM, GHSR, GLE1, GLYR1, GMEB2, GMPPB, GNA13, GOLGA2, GOLGA4, GOLGA6A, GOLGA6C, GOLGA8B, GOLGB1, GOLPH3L, GOLT1A, GORASP2, GPATCH2L, GPC1, GPN2, GPR25, GPR87, GPT2, GPX8, GRN,
GRPEL2, GUCA1ANB-GUCA1A, GULP1, GYG2, H1-10, H2AC11, H2BC12, H2BC4, H2BC5, H4C15, HAPSTR1, HCFC1R1, HGD, HHATL, HIC1, HIC2, HINFP, HIPK1, HM13, HMGCR, HMGCS1, HSD17B7, HSP90B1, HSPA13, HSPA5,
HSPA9, HYOU1, ICE1, IDH1, IER5, IGFBP5, IKBIP, IKZF5, IL18BP, ILF3, INIP, INO80D, INPP5D, IP6K1, IRS2, IRX2, ITGA1, ITGA9, KANSL1, KAT6A, KAT8, KBTBD8, KCNH8, KDELR2, KHDC4,
KHSRP, KIAA0232, KIAA2013, KITLG, KLHL21, KMT2A, KPNA1, KRABD2, LAMP1, LATS2, LBHD1, LDLR, LDLRAD4, LEFTY2, LEMD2, LITAF, LITAFD, LLPH, LMAN1, LMAN2, LMBR1, LOC102724428, LONP1, LRATD2, LRIF1,
LRRC47, LRRC59, LRRN4, LTAP1, LYSMD3, MAFF, MAFG, MAFK, MAGT1, MAN2B2, MANF, MAP1LC3B, MAP2K7, MAP3K7, MAPK6, MARCHF5, MARK2, MASP2, MBD1, MBD4, MBTD1, MBTPS1, MCOLN1, MECP2, MED13,
MED13L, MED26, MED9, METAP2, METTL21C, MEX3C, MFGE8, MGAM, MGAM2, MIMS1, MIS12, MIURF, MKKS, MLEC, MON1B, MRC1, MRNIP, MSH4, MSL2, MSLN, MTA2, MTMR3, MTSS2, MXD1, MXRA5,
MYDGF, MYH3, MYT1, NAA30, NADSYN1, NAIP, NBPF14, NBPF19, NBPF26, NCBP2AS2, NCOA7, NCR3LG1, NDOR1, NEB, NEDD4L, NFAT5, NFE2L2, NFIL3, NFKBIB, NFYC, NIPBL, NMRK2, NNAT, NOCT, NOMO2,
NPC1, NPIPB11, NPLOC4, NPPB, NPPC, NR2C2, NSDHL, NUDCD2, NUP210L, NUP58, NUS1, NWD1, NWD2, NXF1, OOSP1, OPA3, OPALIN, OR8B8, ORAI2, OS9, OSBP, OSER1, OSGIN1, OSGIN2, OTP,
OTUD3, OVGP1, OXSR1, P2RY14, P4HB, PABPN1, PACSIN1, PARD6B, PAXBP1, PCBP2, PCDHB16, PCNA, PDIA3, PDIA4, PDLIM2, PDPK1, PDRG1, PER1, PHC2, PHGDH, PI4K2A, PIP4P1, PIP5K1A, PKD1L3, PLAGL2,
PLBD2, PLCXD2, PLD6, PLEKHA6, PLEKHM2, PLPBP, PLPP5, PNISR, PNN, PNO1, PNRC2, POLR1D, POLR1F, POLR2B, POM121, POM121C, PPEF2, PPM1D, PPP1R15A, PPP4R2, PPP4R3A, PPP6R3, PRCC, PRKAB1, PRKRIP1,
PRR18, PRRC1, PSAT1, RAB6B, RABGAP1, RBBP6, RBM14-RBM4, RBM15, RBM33, RBM39, RBSN, RC3H2, RCC1, RESF1, RETSAT, REXO1, RHBDD2, RHBDD3, RHOBTB2, RIC3, RIMOC1, RLF, RMC1, RMND5A, RNASE3,
RNASEH1, RNASEH2A, RND3, RNF111, RNF185, RNF217, RNF4, RNMT, RNPS1, RPN2, RPRD1B, RPRML, RRAD, RRM2B, RSRC2, RSRP1, SAC3D1, SAFB, SAFB2, SAMD8, SAR1B, SART3, SBNO1, SC5D, SCAF4,
SCAF8, SCAMP2, SCAP, SCD, SCML1, SCN3B, SCRIB, SDE2, SDF4, SEC11C, SEC13, SEC22B, SEC23B, SEC24C, SEC24D, SEC31A, SEC61A1, SEL1L, SELENOK, SELENOS, SERPING1, SERTAD1, SERTAD3, SESN2, SETD1A,
SETD2, SETD5, SFPQ, SFSWAP, SFTPA2, SGMS2, SLC17A8, SLC25A25, SLC25A44, SLC2A7, SLC30A1, SLC31A1, SLC35B1, SLC35E1, SLC39A7, SLC39A9, SLC7A8, SLC9A1, SMIM44, SNIP1, SOCS4, SON, SP2, SPATA21, SPDEF,
SPNS2, SPON1, SPON2, SPTY2D1, SQSTM1, SREBF2, SRP68, SRPRA, SRXN1, SSR1, SSR2, STARD7, STC2, STK11, STK40, STT3A, STX16, STX3, STX5, SUPT6H, SURF4, SYF2, SYVN1, SZRD1, TAB2,
TAB3, TAF3, TARDBP, TASOR2, TAX1BP1, TBR1, TENT4A, TET2, TFIP11, TG, THAP2, THAP5, THEMIS, THOC6, THRAP3, THUMPD1, TIE1, TIGAR, TM9SF4, TMBIM6, TMED10, TMED2, TMED5, TMED7-TICAM2, TMEM129,
TMEM132A, TMEM167A, TMEM167B, TMEM170A, TMEM185A, TMEM222, TMPPE, TNFRSF10B, TNFRSF10D, TNFSF9, TNRC6A, TNRC6C, TNXB, TOP1, TOR3A, TP53INP1, TRA2B, TRIAP1, TRIB3, TRIM26, TRIM4, TRNT1, TRPC5OS, TRUB1, TSC1,
TSC22D2, TSC22D3, TSR2, TXLNG, TXNRD1, TYMS, UBE2J2, UBE4A, UBL3, UBN1, UFD1, UFM1, UGCG, UHMK1, ULK4, UPK3B, USP49, VEGFA, VPS39, VSIG2, VWA3A, VWA5B2, WBP11, WDR26, WRAP73,
XBP1, XKR6, XPC, YKT6, YOD1, YRDC, YTHDF1, YTHDF2, YTHDF3, YWHAG, YY1, ZBED4, ZBED6, ZBTB11, ZBTB21, ZBTB34, ZBTB43, ZBTB5, ZC2HC1C, ZC3H18, ZC3H7A, ZCCHC14, ZCCHC3, ZFAND2A, ZFAND3,
ZFAND5, ZFP36, ZFP91, ZFYVE1, ZGPAT, ZIM3, ZKSCAN8, ZNF121, ZNF134, ZNF140, ZNF143, ZNF197, ZNF213, ZNF222, ZNF256, ZNF263, ZNF28, ZNF317, ZNF385A, ZNF419, ZNF432, ZNF461, ZNF507, ZNF550, ZNF614,
ZNF654, ZNF721, ZNF761, ZNF778, ZNF79, ZNF841, ZNG1B, ZSWIM6, ZSWIM8, ZSWIM9

Down-regulated or lower (1443):
ARHGAP1, ANKK1, FAM135A, SERBP1, KCNK6, UACA, CRAT, TP53, MARCKS, LPIN3, FRYL, CYBC1, MAP4, IPO7, HOOK3, LRP11, CAPNS2, DNM1L, TENM4, SMARCA1, ADAMTS1, DCBLD1, PTK2, CMAS, CARD10,
DLX2, GSAP, MCCC2, LURAP1L, AFAP1, SAMD4A, GJB2, PTHLH, WDR77, VPS26B, IVNS1ABP, DIAPH1, YTHDC2, PAICS, MN1, RECQL, SMARCAD1, MYO18A, RTKN, NOP9, CEP78, EMP1, KIF1B, PPP1R18, TRIM2,
WASHC4, ZMYND8, DENND6A, CYP27C1, NDRG1, MIDEAS, ILK, CAND1, ACOT9, ERBIN, ARHGAP42, PDGFB, MOB3B, BLTP2, ANKRD50, TMEM79, TNKS2, PDGFC, RPAP3, EDN1, SKIC3, PFKFB2, GNAI3, CCDC107, NOP53,
CASP1, SEMA4C, FAT1, SLC25A24, FNTA, PFDN6, RIMS3, TRAK1, TFCP2L1, HR, PPP1R13L, ERI1, PDCD6IP, HS2ST1, ENAH, MYH10, ERGIC2, BAHCC1, STRN, TACC2, MIOS, PITPNC1, CLIP1, RAB11FIP3, SRPK2,
COL1A2, SLC33A1, TCHP, LPAR3, HES2, GK5, NCAPG2, EIF4EBP1, VASP, WASHC2A, SQOR, PACSIN3, CDC20, DLAT, EPN3, STX4, VPS13A, TBL3, ATL3, NUAK1, PTGES3, NEDD9, MCRS1, GTF2I, ADGRG6,
IFNGR1, NIPSNAP2, ARRDC4, SMARCC1, HLCS, PRRC2C, CDK1, KRT5, PITPNM2, SYNE2, AMPD3, JAG1, NOL3, ANP32E, MDFI, GJB3, IMPDH2, APBB2, FKBP4, VCL, KIFBP, RAB11FIP5, NUMB, TIMCC, DDX52,
NBEAL2, FAM168A, CKAP5, CAPZA1, HECTD1, ANKRD22, AMACR, OXA1L, RPRD1A, CALM1, TBC1D5, ECT2, MAZ, PLD2, MBNL3, LDHA, CD276, KIAA0513, EIF2S3, GNG12, TMTC4, RBM41, IPO8, SLC27A4, PPP2R3A,
PRG2, SORL1, CCDC71, EHBP1, ATIC, NDUFS1, SRC, TASOR, SEMA3C, AP1M2, PAWR, TMEM168, DLG1, ZMYM4, NDE1, ERBB2, ANLN, PLXNA1, TRIP6, KDELR2, WDR6, IMPACT, TSKU, CPNE3, BLACAT1,
RIPOR1, GMPR2, LTB4R2, SLC15A4, PCK2, SEPTIN11, MNMIP1, PBDC1, SH3PXD2B, FAR1, ATP10D, MICAL3, DOCK7, TBL1XR1, RAB18, CDIN1, IRF3, LOC112694756, GPR68, ACTN1, ZFYVE9, HNRNPA2B1, PACS1, ACTR2, RWDD4,
PITPNM3, IDH3A, ACSL4, VWA8, DROSHA, IL4R, AURKB, TOR4A, SERPINB1, EXD2, NLRP1, FHL2, MVP, RHOV, MBNL1, CTNNB1, EGLN3, DERA, ZNF518A, HERC3, EPRS1, RFX5, AKAP1, VCAN, PMS1,
AURKA, DYNC1I2, CLPX, TMOD3, TANC2, ABCA12, PDPN, TRMT1L, PSME4, PLEKHG3, ZBTB4, VWA5A, TPMT, RB1, WDR91, MTIF2, DNAAF5, EXTL3, TPR, DLGAP4, EIF5B, KCTD11, DSC3, LARP1B, WDFY2,
UTP20, OSBPL10, POLR3B, SIRPA, PTPRZ1, AP3B1, INKA1, LTBR, COL1A1, PPP4R4, DIAPH2, UAP1, TMEM131, TRMT2B, PLEKHG5, PTMA, MCC, ERC2, METTL8, PRKCQ, KPNB1, ELMO3, RHBDF2, AHNAK, MEAK7,
SLC22A23, NLRC5, AP1S3, KIF3A, ADGRL1, TRIM7, MPZL2, CDR2L, IPO5, SYT14, CSNK1A1, SLC12A4, IRAK2, RAB38, PEDS1, TNIP1, TUBB6, KNOP1, HSPA4L, CXCL1, H6PD, DYNC1H1, MARK1, ADGRE5, WDR47,
STAG2, CLASP1, KLF13, BUB3, STX12, ECI2, CITED4, MYD88, SOX15, UBE2G1, ZBTB47, NHSL3, TBC1D9, HNRNPAB, CALM2, SPRED2, ANKEF1, LZTR1, RAB3D, TGFBR2, EVC2, CALHM5, LDLRAP1, USP40, THBS2,
CCNG2, STAT6, ZMYM3, ARVCF, NCKAP1, GPCPD1, ELP3, MAPK14, PRPF38B, PRPF40B, ARMCX2, PPP2R5B, GRAMD2B, MT1G, CYP1B1, PTPN3, FMN1, INTS8, YEATS2, MST1R, PDS5A, LPGAT1, MED14, UBAP2L, PTPN13,
MLLT3, PTK6, MAOA, AMIGO2, FILIP1L, ARAP3, CTTN, PBX2, PALLD, TBC1D22A, CDC16, PDLIM7, PWP1, PRKDC, LARS1, BMS1, ARMC9, CMTM6, CTPS1, THOC2, PLEKHA1, PPP2R1B, COPB1, FRMD4A, ARHGEF3,
ADSS2, KNTC1, PAFAH1B1, TRIO, PARN, DELE1, SLC30A9, KRIT1, CTTNBP2NL, PICALM, GRHL1, TTC31, PANX1, UBR1, CAMSAP2, ZMYM2, EPPK1, DENND2B, EPB41L4B, CASKIN2, ACAD9, AKAP13, DUS2, ARF3, KCNH8,
SFXN4, MALL, SYPL1, EZR, MT1E, ZYX, GMPS, ATP11B, MAPKAPK3, IGSF9, LAMB3, MLXIPL, VPS13D, PITRM1, ESRP1, IGF1R, SPTLC2, GNPNAT1, KCNJ15, TUBA1C, ZNF449, MSH3, CCDC57, RAC2, NAV2,
CDK6, COQ2, SKAP2, MAP7D3, NPEPPS, NIPSNAP3A, FST, SLC25A29, TEX2, OSMR, MAF, COA3, TRIM16, GJB6, UBR2, ATP2B4, LYST, NYNRIN, NAE1, LYPD3, ZBED5, ZNF827, PHACTR2, PRMT8, NUCKS1,
SLC35A5, KLF3, ZMYM1, SLTM, ZNF662, USP54, GRINA, PPWD1, ZNF503, ADGRF4, GLCE, FZD9, TMEM63A, IKBKE, IPO11, SEPTIN9, GPRC5A, POLR2A, NBEAL1, SMARCB1, WDR44, RABEPK, TNFAIP3, KLF7, PDCD6,
RUVBL1, PI4K2B, STK36, ELAC2, MTMR1, ARL10, WDR70, REPS1, APPL1, ATG16L2, C1orf21, GALE, HIF1A, BOK, RAB6A, STRADA, IQGAP1, IL18, ESYT2, LRRC1, NPAS2, VPS35, KAZN, RXRA, NUDT3,
SRSF7, HMGB3, ENTREP3, SVIL, SCO2, ZMIZ2, IL1R1, BIRC6, ASH2L, PRR5L, SCYL2, INPPL1, MFN1, OGA, FHIP2B, ARHGEF28, MYO1E, GBP1, RNF41, PHF6, RABGEF1, PTPN9, PSD3, SACK1A, ZNF365,
IFT172, DCBLD2, EFS, DDX46, SPG11, HSPA2, F2RL1, PSD4, EHF, AHNAK2, GANC, NLN, MMACHC, HPS6, PPP5C, IFFO2, ALS2CL, INHBA, PHLDB2, PPFIBP2, FBLIM1, SPTLC3, RPGRIP1L, ESRP2, SLC35F2,
PLCB3, FBXL19, TTC27, ANP32A, FTSJ3, SMARCAL1, AP1G2, SSH3, EXOC6B, VDAC3, ARF6, ARL4A, NSMCE4A, PYDC1, TAC4, ACTR1A, FSTL3, ZNRF1, NFKB2, CNOT12, NRP2, LRRC41, KIF18B, KIF5B, MICAL1,
ITPRID2, RAPGEFL1, SACK1C, ITGA5, BCKDK, FMNL2, DNAJA4, PRKCSH, DFFA, CFLAR, ACTR6, AFAP1L1, HNRNPD, CUTC, MSN, HMGA2, PSMD5, LOC102724560, ASPM, ZFP36L2, TRIM33, TLN1, UBE2H, DKC1, VDR,
DBN1, FLNB, PCDHGC3, METTL1, PPP2R2C, NR2F2, VGLL1, ITGB4, NUDT22, MISP, CAMK2D, YWHAH, GUF1, OPLAH, CPLANE1, WDFY1, MOCS3, DIXDC1, CASZ1, TRIM32, DGLUCY, ZNF692, RBBP7, TK2, NUP93,
TRERF1, TNS4, HSPH1, CHST15, FGF11, UTRN, ITPKB, TCF7L1, C1RL, LACTB, WNT7A, TGFB1I1, TNFAIP1, PCYT1A, TARBP1, GSDMC, HOOK1, HIP1, SEMA4B, FKTN, RNF152, CD24, GSPT1, EHD4, SHTN1,
CASD1, PRMT3, RACGAP1, RAP1GAP2, PKN2, SCAF11, PNLIPRP3, DST, RIN1, SEPTIN8, OSBPL8, ITGA2, LPP, EXT1, SIPA1L3, GJB5, PYGB, IL36G, PUS7L, OSBPL5, NNT, MEF2A, VEZT, LZTS2, INTS6,
PKN1, SMURF2, NIPAL4, THADA, MACC1, MRPL19, SH3TC1, RIN2, DBNL, SPTBN2, LONP2, CNN2, EHHADH, DENR, MAP4K4, ESD, NUP133, MTMR2, RARS1, DAB2IP, RTKN2, OBSL1, TMCC3, MLLT6, CRTC1,
ALOX15B, NR1D1, PKP1, ARHGAP8, ENC1, ATP11C, SLC16A9, KLF8, C1orf116, CTPS2, UBE3C, DOLK, KIF27, INAVA, ACTR3, B4GALT1, LRBA, TSPAN14, PTPN12, PLCXD1, WNT7B, TIA1, UBP1, XYLT2, UBR5,
DPYSL2, SLC26A2, BMPR2, GTF2IRD1, NDST1, DCPH1, RTN4RL1, SFT2D2, AKAP11, FGD6, B4GALT4, EFTUD2, SWAP70, PPP2R2A, MOCOS, CD58, KHDRBS1, MAN2A1, EPHA1, HEATR5A, OSBPL3, EVI5, RBMS2, GYS1, RBMX,
IRF6, ASCC3, MFSD2A, ITPR2, CKAP4, CLSTN3, SLAIN2, MAP9, WNK1, NR2F6, GMPPA, RUVBL2, RANBP2, KRT18, KLHDC2, TPM4, ERC1, ACOX1, SERPINH1, IFNAR1, RFX2, ARSI, FRK, RAB7B, IL20RB,
ACAD11, OPTN, ADSL, DLG5, PHLDB1, PREB, NLRP10, STXBP5, EIF2AK4, PSME3, NAA15, ULK2, NCK1, SLK, SS18, STAMBP, ARHGEF12, SRSF2, C1QTNF6, ANPEP, RTL10, ORC5, BLVRA, MFSD12, KANK1,
CRIM1, ZNF260, PDCD11, ACLY, SRPK1, SFXN3, LIX1L, ARHGEF1, SLC24A1, RCAN3, DAPK3, EPHB4, LARGE2, NFE2L1, BUB1B-PAK6, KDM5B, TMOD2, PAQR7, RDX, NOL6, RHBDD1, UGP2, KLHL9, LGR4, CHST3,
PFKP, SLC25A21, CHMP6, TXNIP, RNF145, ZDHHC21, ANP32B, INF2, KLF4, TNFRSF25, SLC43A3, RAD50, ZBED2, ZNF280D, TMEM87B, VMP1, PLEC, HMGN2, SMARCA4, SPEG, PATJ, SLC35F6, TJP1, PPIP5K2, FAN1,
TOM1L2, TGFB2, PRRG1, LPCAT4, RPE, PPP1R11, MTSS1, EREG, TTLL12, NUP98, RBBP8, LLGL1, MYO5A, ZWILCH, PKNOX1, HYCC1, DNMT1, JPT2, SMC6, GALNT3, OTULIN, PALMD, MPP7, ROBO1, MAP3K6,
KCNC4, SH3D19, MT1H, CC2D1B, LRATD1, MED12, FUT3, CORO2A, EEA1, UBE2K, RAB31, TENM2, UPF2, FTSJ1, CLDN1, CDCP1, CNKSR1, FNBP1L, TMEM131L, STX7, PPP1R9B, KIF22, ARHGDIA, RPS6KA2, U2SURP,
CPSF2, CORO6, PLEKHN1, MCU, GART, F3, TRAPPC6B, SOX4, LIMK2, ECPAS, PABPC1, IBTK, CTNNA1, FAM199X, B3GNT3, CBX3, MPST, MINK1, CNOT6L, SUGT1, KIF2A, FRMD4B, ARHGEF4, ANKRD36C, SLC35F5,
AARS1, MYBBP1A, KIF26B, IER3, POTEF, DMD, MYADM, GLUL, PDCD1LG2, FBXL5, SYNCRIP, MYH9, LRIG3, UBASH3B, NPPC, EGLN1, NSUN4, ARFGEF1, CAMTA2, IGF2BP3, SMARCA5, RTCA, JADE2, FAM20C, TMEM181,
SBNO2, GPSM1, DDX56, FLRT2, KNL1, DMXL1, PYCR1, PRKAR2A, SULT2B1, POLR1B, MTREX, PAGR1, TBC1D2B, ADGRE2, INPP4B, WEE1, CLOCK, XRN1, TCF7L2, TRAP1, EPS8L2, SLC6A15, TGFBR1, LIMA1, RFLNA,
USP24, GPD2, DSPP, DVL1, EPS15, FKBP5, CTNND1, VRK2, AGL, GDA, MICAL2, CLIP4, VPS13C, ARID1B, HARS1, FLRT3, ITPRIPL2, SLC20A2, SKIL, ATXN1, FAM110C, TTC3, CTC1, KNSTRN, PTPRK,
LRRC8A, CAPRIN1, MTCL2, PPP4R1, LNPEP, INO80E, PEX3, NEMF, PCM1, IFNGR2, AGPS, SOAT1, SACK1F, PSMC6, ZFYVE16, KTN1, MKI67, PHF20L1, CC2D1A, FBXL16, NCOR1, NBR1, SH3PXD2A, BLTP1, GRSF1,
PRPSAP1, CAB39, SDK2, GPSM2, ENTPD6, TTPAL, MTR, TP63, DKK1, SLC16A5, SPTBN1, ROBO4, TMEM106B, GJB4, JPH2, NUP205, DSG3, TMEM184A, LRRC8D, INTS13, PDCD4, TMTC3, ALDH1B1, FNDC3B, CDC42EP1,
CFL2, AK4, RANBP9, MRPL45, MYLK, SUPT3H, GJA5, RNF43, NABP1, C2CD2, ZNF512B, CCDC120, PHKA2, ATP8B1, GRB7, NCKIPSD, MAP7D1, NSD1, RBBP9, RALB, PAQR5, ST6GALNAC2, EPHA4, LASP1, UBE2Q2,
ATP8B2, NF1, HSPA4, EIF4A1, KRABD3, FCHSD1, SLC2A1, RAB5B, SLC25A12, ARMC6, FASTKD2, MTAP, RPUSD3, COBLL1, GNPTAB, PLEK2, CCND3, THBS1, ARHGAP25, ESRRA, ZBTB33, RAB3GAP1, FOXE1, TARS2, NFKBIZ,
LPAR6, IKZF2, ATRX, FERMT1, AFAP1L2, AMOTL1, RELCH, IRX4, ROCK1, ZNF609, N4BP2, CCDC6, CARNMT1, WDR48, HOMEZ, CCND1, MOCS2, LGALSL, SRSF3, MTHFD1, STAU2, LPAR1, TRIP13, UTP18, CNTROB,
XPOT, DLX3, APOBEC3C, PCIF1, PARP4, ITGB8, VPS13B, CDV3, LZTS3, CCDC61, CLMN, NUP155, DHX34, ABCC10, SHLD2, FAM167A, GNB4, APEX1, FOXN3, IL1A, CRYBG1, DDX42, EPAS1, ACAP2, MYOF,
SERPINB13, SMARCD2, XDH, MYO6, PHLDA1, GNPDA1, PAQR4, RABGGTA, DYNC1LI1, VARS1, BDKRB2, FGFR3, PDXK, ACY1, ZBTB38, CCDC9B, ELOVL6, KCTD15, FOXN1, PDE8A, CCNJL, LTB4R, CDC73, MAST4, TSLIG3B,
TRIM47, EPGN, CCDC85C, SH3RF2, PICK1, SMC3, TBC1D16, LIMS1, XPO1, PRRG4, CLASP2, COL6A3, SSX2IP, USP48, KLHL36, TMEM165, GSE1, PPP1R3B, ARL4C, ACTG1, IRS1, RUNX1, FHOD1, IVL, FYCO1,
RABEP2, UPP1, CFAP44, PDLIM5, RUFY2, HEATR3, ERBB3, S1PR5, STT3B, DRC11, CCDC191, NAT10, PLCH2, NFATC2IP, SCAMP1, RAP1GDS1, MAP3K20, DIP2C, SPHK1, COA4, PGM2, FRMD6, IWS1, LDB2, SERPINB2,
FAM120A, RARG, CHST2, SERPINB8, ANKRD36, SRBD1, HERC4, CLMP, PIK3R4, ECHDC1, INPP5F, PLCD1, DOK4, CDC25B, KIF13A, TNFAIP8, DOK7, NOD2, MELK, TRNP1, CARD16, GTF3C1, DENND3, HEXIM1, FADD,
KIF3C, SPAM1, MAVS, PLEKHA2, GDI2, MYO19, MPP3, CDCA3, SYTL1, CPTP, CFAP298, MMP14, YAP1, SYNGAP1, RGPD1, ABCC4, VPS36, CSE1L, TGM1, HMOX2, NEK1, TMEM86A, BRD3OS, CUL5, PRICKLE2,
TRAPPC8, ASAP3, IL1B, INTS3, SASH1, FGD4, SESN3, GPR132, HDAC7, PIAS3, TACSTD2, USP12, SNTB2, HPS5, DOCK9, MAPK1, PRXL2B, ROCK2, SMIM3, MOB4, DNAJC13, RHOBTB1, NR2C1, SLC16A1, RIGI,
TTC7A, PLAU, TIMP3, GRHL3, ABL1, STRN3, PRKAA1, EVPL, KIAA1671, CENPB, TRIP12, ANAPC7, DHX57, MACF1, CCDC88A, ITSN2, KDM1B, UHRF1, PPA1, CLIC1, ARTN, SFR1, ADGRA3, MYO1B, MYORG,
LPAR5, MRPL12, ZDHHC13, ARHGAP32, EXOSC10, RPTOR, CHD4, KANK4, TNFRSF21, FSCN1, HEG1, PLA2G4F, SYNC, TRIOBP, ATP11A, METAP1, RAI14, ABLIM1, LZIC, TIAM1, TRIM14, TRAPPC11, RNF213, SCFD2, TINF2,
SLC25A13, TMEM154, ARHGEF17, TRPM7, ARPC5, HSPA8, ACTR8, RAB3GAP2, SH3BP1, PRKD3, BLZF1, RFTN1, NXN, DAAM1, ARHGEF10L, LACC1, MBOAT2, UQCRC2, GTF3C6, EIF4G3, CCNB1, MTUS1, BRD7, GSDME, DYNC2H1,
ARFGAP2, KATNBL1, SLC2A6, TRAF3IP2, PPFIBP1, RANBP6, TMCC1, ATOSB, SNX33, SMARCC2, ZNF436, SMIM12, GLI3, RRM2, GLTP, TANC1, MBD4, CDKN2B, GRHL2, ANKRD26, VAV2, BAZ2B, FGFBP1, NAV1, CCDC91,
EHD2, SACK1H, TNFSF10, UBA6, CLCN3, FAT2, SLC39A13, SCRN1, DIMT1, DGKA, DIP2B, SMTN, EGFR, HAS3, DTD1, FRMD8, USP25, UBQLN1
